Gene set: ETS1
Species: Homo sapiens
Database: Enrichr library LINCS L1000 CRISPR KO Consensus Sigs
Set type: genes differentially expressed after knockdown, knockout, mutation or overexpression of the named gene
Resource: https://maayanlab.cloud/sigcom-lincs/#/Download

Up-regulated or higher (242):
ACTA1 ACTA2 ACTN2 ADCY3 ADIRF ADNP2 AKR1C2 AKR1C3 AKR7A2 AMD1 AMPD1 ANOS1 APOC1 APOD AREG ARFGAP3 ATF1 ATP2A1 BAMBI BATF3 BMI1 C1QA C1QB CADM1 CD248
CD300A CD38 CD48 CD69 CDC20 CDC45 CDH1 CDH3 CHN1 CHSY1 CKB CKM CLGN COL3A1 COL4A3 COMMD3 COPS4 COX7A2 CPA3 CSRP3 CTSZ CXCL14 CXCL9 CYP1B1 DCN
DEPP1 DERA DERL1 DLK1 DSG3 EEF1A2 EFNB2 EGLN3 EIF1AY ELN ENO2 ENO3 EXPH5 FBLN1 FERMT2 FRZB G0S2 GALC GAS1 GGH GJA1 GLO1 GPX2 GSTA4 GSTM3
GTF2A2 GTPBP8 GUCY1A1 GUCY1B1 GZMB HAS2 HBB HDHD5 HEY1 HLA-DRA HMG20B HMGCR HOPX HPGD HPGDS HS2ST1 HS3ST1 HSD11B1 HSD17B8 HSDL2 ID1 ID4 IFI27 ILF2 IMPA2
IMPDH2 ITM2A JAG2 JPT1 KDM5D KLF10 KLHL41 KRT13 KRT19 KRT5 KRT6A LACTB2 LAMC1 LAMP5 LDB3 LEFTY1 LEPR LGALS1 LGR5 LMNB2 LPL LSM5 LSM7 LXN LY6D
MAGEA12 MAGEA3 MAGEA6 MB MFAP2 MIF MLF1 MMP12 MPZL2 MRTFB MTERF3 MYBPC1 MYCL MYH2 MYL1 MYL2 MYL3 MYOM2 MYOT MYOZ1 NBL1 NFATC3 NIPSNAP1 NME5 NNMT
NOTCH3 NPR3 NRIP3 P2RY14 PBX1 PCLAF PDLIM3 PDLIM5 PER2 PFDN4 PGM1 PHYH PID1 PKIA PLAGL1 PLD3 POLE2 PPP1CB PRDX2 PRDX4 PROM1 PSIP1 PTGER4 PTN RANBP1
RAPGEF2 RAPGEFL1 RBP1 RBX1 RCAN1 RGS2 RNASE1 RNASE6 RNASEH2A RPL35 RPS4Y1 RPS5 S100A4 S100A8 S100P SAMM50 SELL SERPINF1 SH3BGR SKP1 SLC15A2 SLC25A4 SLC27A2 SLC47A1 SLCO1B3
SLCO2A1 SLN SMYD3 SPA17 SPINK2 SPINT2 SPON2 SRC SRGN STAT4 SUB1 TBC1D31 TIMP3 TMEM14B TMEM38B TNNC1 TNNC2 TNNI1 TNNI2 TNNT1 TNNT3 TPM3 TPM4 TSPAN13 TSPAN7
TSPYL5 TTN TUBA1A TUBB6 UAP1 UBAC1 UBL5 UBR7 UPK1B USP24 VAV3 VCAM1 VCAN VEGFA ZNF32 ZNF652 ZW10

Down-regulated or lower (241):
ABLIM1 ACTN1 ADCY1 AICDA ALB ALDH7A1 AMDHD2 AMOTL2 ANKRD10 ANKRD11 ANXA5 AP1S2 APBB2 ARF3 ARHGAP29 ARHGDIB ARHGEF2 ASAP2 ASNS ASPA ASS1 ATP2A3 AUTS2 AZGP1 AZU1
BCAS1 BCAT1 BEX1 BEX3 BID BIK CD22 CD37 CD72 CD79A CD9 CDH2 CDKN1A CEACAM1 CEBPB CEMIP CFB CFP CHP1 CITED2 CLEC2D CLTB CLU COL9A2 COL9A3
COTL1 CSRP1 CTSA CTSD CX3CL1 CXCR4 CXCR5 DCLK1 DEFA4 DKK1 DKK3 DMXL2 DNAJC3 DUSP6 DYSF ECHDC1 EHD1 EIF2S3 EIF3A EIF5 EIF5A EIF5B ELANE ELF1 EPHA2
ETS1 FAR2 FGF2 FKBP5 FUT8 GAB2 GALNT6 GAS7 GASK1B GCH1 GPR137B GPRC5B GPSM3 GRN GSDME HIGD2A HMGCS1 HMOX1 HPSE HSPA1A HSPA6 HSPH1 HYOU1 IFITM3 IFNGR1
IGFBP2 IKBKE IL6ST ISG20 ITCH ITPKB KCNJ16 KLF2 KRT18 L1CAM LCK LEF1 LGALS3BP LMO3 LRP10 MAFB MAOB MAP4K4 MARCKS MARCKSL1 MAX MBNL2 MGLL MGRN1 MICAL2
MICB MINK1 MMP1 MMP2 MMP3 MNDA MS4A1 MT1E MT1F MT1G MT1H MT1HL1 MT2A MTF2 MTUS1 MX2 MYRF NAV2 NID1 NINJ1 NPIPA1 NRN1 OBSL1 PAPSS2 PAX5
PCP4 PDIA3 PDZK1IP1 PEG10 PHGDH PIEZO2 PIK3CD PLAAT3 PLCXD1 PLP1 PLSCR3 PMM2 POLG2 PON3 POSTN PPFIBP2 PPIG PRKCA PRNP PRTN3 PTPRK PTX3 PXDN RAB29 RAB5IF
RAB8B RAP1GAP2 RAPGEF5 RASSF2 RBP4 RETREG1 RFTN1 RGS4 RNF167 RNF44 RNH1 SAT1 SCARB2 SERPINA5 SERPINE1 SGK1 SH3BGRL3 SH3TC1 SHTN1 SIRPA SLC12A2 SLC2A6 SLC67A1 SLC7A1 SLC7A7
SMAD3 SOBP SORL1 SOX9 SP110 SPR SPRED2 SPRY2 ST3GAL5 STK39 SULT1A1 SULT1C2 SWAP70 SYT1 TBC1D8 TCEAL2 TES TEX10 TFPI2 THBS2 TIMP2 TJP2 TLR4 TM4SF1 TMEFF1
TNFRSF21 TNFSF13 TPP1 TRIB3 TRIM22 TUT7 UTP3 VNN1 WDR26 WFDC2 WT1 ZBTB35 ZC3H7A ZMYND8 ZNF43 ZYX
